Set: TFCP2
Species: Homo sapiens
Database: Harmonizome dataset CM4AI KOLF21J CRISPRi Gene Perturbation Atlas
Description: transcription factor CP2. This gene encodes a transcription factor that binds the alpha-globin promoter and activates transcription of the alpha-globin gene. The encoded protein regulates erythroid gene expression, plays a role in the transcriptional switch of globin gene promoters, and it activates many other cellular and viral gene promoters. The gene product interacts with certain inflammatory response factors, and polymorphisms of this gene may be involved in the pathogenesis of Alzheimer's disease. [provided by RefSeq, Mar 2010] (NCBI Entrez Gene Database, 7024)
Set type: gene perturbation
Association: gene-gene perturbation associations by differential expression of gene A following perturbation of gene B
Measurement: gene expression by RNA-seq

Increased expression (246):
BTN3A3, CFAP47, TTC16, P2RX3, SFXN3, LCN10, RSPH6A, GPR12, KCNH3, UGT2B4, RASSF10, ABCB11, PNPLA1, GJB1, EID3, NFE2, LRRC43, EMCN, CSDC2, ORM2, CLUL1, TMEM45B, CCDC78, RASD2, CYP26A1,
ZNF804A, DNAAF8, LRRIQ4, CFAP206, SCML1, CST11, ZACN, SLC5A1, FAM167A, CTRC, ALOX15, CELA2A, CD14, TNFRSF13B, PDE6C, GJA3, HCRTR1, HES7, SIRPB1, CLEC19A, SPINT3, SLC39A5, RFPL2, C9orf152, RSPH4A,
LEFTY2, OCM2, SPDYE11, SIRPB2, GIMAP4, C19orf67, TMEM191B, SKOR1, FFAR4, PARP10, PDE7B, SSMEM1, NFAM1, GABRA1, S100A1, CATSPERT, TMEM275, DERPC, GPR35, HTRA4, STX11, TAF9B, PLCZ1, TMPRSS3, IFIT1B,
LOC112694756, TMEM271, CCDC198, SCPPPQ1, SPMIP11, AGA-DT, CFAP97D2, ACP4, CATSPERZ, ATP5MGL, SPACDR, DIPK2B, IGSF23, CCDC42, SHC4, UROC1, AMHR2, LIX1, ARL5C, MTNR1B, NKX2-4, IZUMO4, DNAI2, SLC22A11, NPNT,
LOC107986837, IL6, PLEK2, FAM131C, C9, SAA4, RASAL3, REC114, MYH15, TPTE, TLR8, NDRG1, GPR101, CDC20B, CD52, PAGE4, LPAR5, CBX8, AMER2, DEFB134, NPAS4, TRIM55, C22orf42, CACNA2D4, DRD2,
C2CD4B, FOXP3, LRRC38, KAZALD1, NTSR2, CST1, PIH1D2, AQP6, SPATA31E1, MORC1, KLF9, SMIM22, GBA3, P2RX7, ERMN, PRM1, MAGEB17, ANKRD62, KCNF1, PCDHGA7, EVPLL, PCDHGB5, COL9A3, LHX5, LHX1,
ITIH4, CYP2D6, SPACA1, SP6, TMC2, WNT10B, GBX2, SMPD3, DRC7, CRTAM, CHTF8, PITX2, SLC34A1, LHB, PRR23A, IL19, KCTD4, ZFP92, CWH43, CTXN2, SPEF1, OR14A2, ICAM4, MESP1, LRRIQ1,
CFAP100, ZNF468, POC5, SLC1A5, ADO, SLC11A2, TBP, CARD14, HHAT, GSTM2, NPPC, VAMP5, UBE4B, SALL1, SMIM26, H2AC8, GCC1, NUF2, NLGN4X, ZNF181, GNB3, SLC66A2, CDA, SMIM8, RRP9,
RBM44, PUS7, UNC45A, ASAP3, PIK3IP1, ZNF576, ZNF485, MANEA, SULF2, RINL, LRRC3, MXRA5, THY1, TMEM74B, ARFGEF3, SLC44A1, CTSC, COPB1, FAM110A, RANGRF, GTF2I, WDR46, P4HA2, CCL26, OCLN,
E2F5, ATXN3, IL18BP, LRRFIP2, IPO11, MRAS, RPGR, SLC44A2, MTMR10, CKAP2, MAPK14, NOL11, NINJ1, TNK1, PLEKHH1, COPB2, RASD1, MIEF1, ZNF723, SMAD4, C1GALT1

Decreased expression (122):
- MYH3 (myosin heavy chain 3)
- DNAAF3 (dynein axonemal assembly factor 3)
- MSR1 (macrophage scavenger receptor 1)
- CRYGS (crystallin gamma S)
- CTSK (cathepsin K)
- LIPH (lipase H)
- ABCC6 (ATP binding cassette subfamily C member 6)
- SCARA5 (scavenger receptor class A member 5)
- SH3TC2 (SH3 domain and tetratricopeptide repeats 2)
- LHX6 (LIM homeobox 6)
- CNTN2 (contactin 2)
- FGF9 (fibroblast growth factor 9)
- PGLYRP1 (peptidoglycan recognition protein 1)
- WFDC13 (WAP four-disulfide core domain 13)
- ADAMTS18 (ADAM metallopeptidase with thrombospondin type 1 motif 18)
- CD1D (CD1d molecule)
- ZNF530 (zinc finger protein 530)
- VTCN1 (V-set domain containing T cell activation inhibitor 1)
- UBE2QL1 (ubiquitin conjugating enzyme E2 QL1)
- PTGDS (prostaglandin D2 synthase)
- AKR1D1 (aldo-keto reductase family 1 member D1)
- B3GNT9 (UDP-GlcNAc:betaGal beta-1,3-N-acetylglucosaminyltransferase 9)
- CORT (cortistatin)
- BMP8B (bone morphogenetic protein 8b)
- TNFSF13 (TNF superfamily member 13)
- FAM240C (family with sequence similarity 240 member C)
- LYNX1 (Ly6/neurotoxin 1)
- BRINP3 (BMP/retinoic acid inducible neural specific 3)
- CA9 (carbonic anhydrase 9)
- ENPP6 (ectonucleotide pyrophosphatase/phosphodiesterase 6)
- USP50 (ubiquitin specific peptidase 50)
- MROH6 (maestro heat like repeat family member 6)
- CCDC30 (coiled-coil domain containing 30)
- ALK (ALK receptor tyrosine kinase)
- LHCGR (luteinizing hormone/choriogonadotropin receptor)
- KRT86 (keratin 86)
- SLC52A1 (solute carrier family 52 member 1)
- B4GALNT1 (beta-1,4-N-acetyl-galactosaminyltransferase 1)
- GOLGA6L10 (golgin A6 family like 10)
- ANKRD65 (ankyrin repeat domain 65)
- DUOX1 (dual oxidase 1)
- ZC3H12A (zinc finger CCCH-type containing 12A)
- SDS (serine dehydratase)
- KLHL10 (kelch like family member 10)
- RASGRP3 (RAS guanyl releasing protein 3)
- RSPH10B2 (radial spoke head 10 homolog B2)
- KCNK2 (potassium two pore domain channel subfamily K member 2)
- CPHXL2 (cytoplasmic polyadenylated homeobox like 2)
- CD101 (CD101 molecule)
- BAIAP3 (BAI1 associated protein 3)
- PLEKHA2 (pleckstrin homology domain containing A2)
- KCTD5 (potassium channel tetramerization domain containing 5)
- SPINK2 (serine peptidase inhibitor Kazal type 2)
- C1QTNF4 (C1q and TNF related 4)
- WAPL (WAPL cohesin release factor)
- AUNIP (aurora kinase A and ninein interacting protein)
- EXOC8 (exocyst complex component 8)
- ETHE1 (ETHE1 persulfide dioxygenase)
- GMEB1 (glucocorticoid modulatory element binding protein 1)
- SERPINI2 (serpin family I member 2)
- IL11 (interleukin 11)
- SEMA4F (ssemaphorin 4F)
- USF2 (upstream transcription factor 2, c-fos interacting)
- FMNL3 (formin like 3)
- SELENOP (selenoprotein P)
- PPP1R10 (protein phosphatase 1 regulatory subunit 10)
- ZNF836 (zinc finger protein 836)
- FADD (Fas associated via death domain)
- BPHL (biphenyl hydrolase like)
- ZNF563 (zinc finger protein 563)
- RIPPLY3 (ripply transcriptional repressor 3)
- WWOX (WW domain containing oxidoreductase)
- SEC14L5 (SEC14 like lipid binding 5)
- PEX5L (peroxisomal biogenesis factor 5 like)
- RPS17 (ribosomal protein S17)
- ZNF841 (zinc finger protein 841)
- SOX4 (SRY-box transcription factor 4)
- PLPBP (pyridoxal phosphate binding protein)
- GFM1 (G elongation factor mitochondrial 1)
- KIAA1614 (KIAA1614)
- NPR2 (natriuretic peptide receptor 2)
- EIF4B (eukaryotic translation initiation factor 4B)
- VPS13C (vacuolar protein sorting 13 homolog C)
- SPR (sepiapterin reductase)
- ELFN1 (extracellular leucine rich repeat and fibronectin type III domain containing 1)
- TFCP2 (transcription factor CP2)
- ZNF407 (zinc finger protein 407)
- EPS8 (EGFR pathway substrate 8, signaling adaptor)
- EID2B (EP300 interacting inhibitor of differentiation 2B)
- MTHFSD (methenyltetrahydrofolate synthetase domain containing)
- RNF130 (ring finger protein 130)
- BCAR3 (BCAR3 adaptor protein, NSP family member)
- SKI (SKI proto-oncogene)
- SLC10A7 (solute carrier family 10 member 7)
- IMMT (inner membrane mitochondrial protein)
- SDR42E2 (short chain dehydrogenase/reductase family 42E, member 2)
- EIF4EBP3 (eukaryotic translation initiation factor 4E binding protein 3)
- DPP7 (dipeptidyl peptidase 7)
- ALDH1L2 (aldehyde dehydrogenase 1 family member L2)
- MGAT5B (alpha-1,6-mannosylglycoprotein 6-beta-N-acetylglucosaminyltransferase B)
- GCA (grancalcin)
- LRRTM4 (leucine rich repeat transmembrane neuronal 4)
- LARP4B (La ribonucleoprotein 4B)
- PYCR1 (pyrroline-5-carboxylate reductase 1)
- INTS10 (integrator complex subunit 10)
- NFATC1 (nuclear factor of activated T cells 1)
- SORT1 (sortilin 1)
- SDK2 (sidekick cell adhesion molecule 2)
- PRR15 (proline rich 15)
- SACK1G (scaffolding CK1 anchoring protein G)
- DNAH9 (dynein axonemal heavy chain 9)
- ARHGEF7 (Rho guanine nucleotide exchange factor 7)
- EXD3 (exonuclease 3'-5' domain containing 3)
- MIA3 (MIA SH3 domain ER export factor 3)
- CHEK1 (checkpoint kinase 1)
- H2BC26 (H2B clustered histone 26)
- GJC3 (gap junction protein gamma 3)
- PCDHB3 (protocadherin beta 3)
- RUMY1 (regulator of UNG2 and MKLN1 interacting yippee protein 1)
- H2AZ2 (H2A.Z variant histone 2)
- TTC28 (tetratricopeptide repeat domain 28)
- RPS29 (ribosomal protein S29)
